Organism: Homo sapiens
Source: Enrichr library RNAseq Automatic GEO Signatures Human
Set type: genes differentially expressed between conditions of a GEO RNA-seq study

Up-regulated or higher (250):
AC012314.1, AC012314.2, AC012314.3, AC012314.4, AC012314.5, AC012314.6, ADAM15, ADD3, ADGRB2, ADIPOR1, AGO2, AHCTF1, APLP2, ARCN1, ARHGAP39, ATP1B3, ATP5F1E, ATP5MG, ATP6V0B, ATP6V0E1, ATP6V1H, B2M, B4GALT3, B4GAT1, BANF1,
BRD2, BTF3, C12orf57, CACUL1, CALR, CCDC186, CCNI, CD164, CD63, CDV3, CEP43, CERS4, CH507-42P11.8, CILP2, CNOT7, COMMD10, COPS3, COPZ1, CPEB1, CPT1A, CSPP1, CSRNP1, CSTB, CWC27, CYB5D1,
DGKE, DNAH2, DPH3, DRAM2, DRG1, DUSP7, EIF5A, ELK4, ELL2, ELOC, EMC6, ETF1, FAM13B, FAM8A1, FAU, FGFR4, FLII, FNTA, FOXD1, FOXO6, FTL, GABARAP, GABARAPL1, GADD45GIP1, GGCX,
GINM1, GMNN, GNAS, GOLGA7, GOLT1B, GPX1, H2AC25, H2AC6, HBP1, HERC4, HEXB, HINT1, HSF2, HSPB1, IDH3A, IER3IP1, IFNGR1, IFT57, IL12RB2, IQCE, JMY, JPH3, KDELR2, KHDC4, KIAA0753,
LAPTM4A, LMAN2L, LRP11, LRRK1, LSM1, LTAP1, LTV1, MED30, MEF2D, MICOS13, MICU2, MKLN1, MORF4L2, MPC1, MPC2, MSX1, MTMR9, MTRNR2L13, MYL12B, NDUFA2, NDUFAF2, NDUFS3, NDUFS4, NME1-NME2, NME2,
NSD3, NUF2, NXT1, OLFM1, OSTM1, PBK, PCM1, PCMT1, PDXK, PFDN4, PFDN5, PHF20L1, PHPT1, PIBF1, PICALM, PIM1, PKN2, PKP4, PLPBP, PMF1, POLR2K, POMP, PPM1D, PPP1CA, PPP1R15B,
PPP2CB, PPP2R1B, PPP2R2A, PRCC, PRDX4, PRELID1, PSMB3, PSMC6, PSMD11, PSMG2, PURA, QKI, RAB12, RALB, RARA, RB1CC1, RCOR3, RFK, RNF19A, ROMO1, RPL27, RPL38, RPLP1, RPN1, RPS13,
RPS16, RPS19, RPS21, RPS27A, RPS5, RRM2B, RUFY1, RWDD1, SCAMP3, SCRIB, SDHD, SEC11A, SEC11C, SEC24A, SEC61B, SEC61G, SENP6, SIK2, SKP1, SLC19A2, SLC25A44, SLC26A11, SLC33A1, SLK, SMCR8,
SMG7, SNX2, SNX3, SPON2, SQSTM1, SURF4, TAB2, TAF1D, TAF2, TAF4B, TAGLN2, TBCA, TFB2M, TIAL1, TIAM2, TMED2, TMEM183A, TMEM39A, TMX2, TOMM6, TPRG1L, TRAM1, TRAPPC4, TRMT112, TTK,
TXNDC5, TXNL1, TXNL4A, UBE2B, UBE2E1, UBE2J1, UBE2T, UBE2W, UBR2, UBR5, UFM1, USP21, USP25, UTP18, VDAC2, WDR19, WDR26, WWC2, XPO4, YOD1, YTHDF3, YWHAE, ZCCHC2, ZDHHC20, ZNHIT1

Down-regulated or lower (250):
ANTXR2, RADIL, SMARCA4, COG4, DYNC1H1, APBA2, ATP9A, FAM217B, ERBB2, MDGA1, IFIT5, TTC3, TES, FARSB, APCDD1, ATP11C, IGSF9B, ZYG11B, ARNT2, NETO2, CARF, CHML, ZNF606, FGD4, MSI1,
MDK, TRPC5, ST3GAL1, NUDT4, ADCYAP1R1, NFIA, BCAT1, RTN1, ZNF462, BAZ1A, ZNF778, PCGF3, ENOX2, TTC8, NHSL1, TCF3, TIFA, ASS1, NTF3, VWA5A, PTGFRN, ROGDI, ZNF362, CSNK1E, NECTIN1,
ZNF514, ZNF629, NLK, QTMAN, GPR137B, WSCD2, DIRAS1, RPS6KL1, DAB1, PSIP1, HERC2, NACAD, CASTOR3P, SPTAN1, TUB, ARL4D, DHRS7, SPOCK1, MORC2, HNRNPA3, CH507-9B2.5, SERPING1, ACTR3B, PCDHB10, COTL1,
INSM1, SMS, RNF144A, STX1B, C19orf12, MPP3, SPECC1L, FMNL2, B3GALT1, EPN2, LIMCH1, PRKX, PPP1R26, SRRM4, CEP68, SAMD14, TCF4, PPM1F, IGFBPL1, ROBO1, DLG3, HECW2, DPYSL3, PRKD3, JUP,
MAPK7, GPR162, PLCH2, SLC35B4, LHX8, ZMYND19, GBA2, KCTD14, DPY19L1, SARM1, ST8SIA2, FGFR1, GRIN3A, HNRNPUL1, CHGB, WDR86, CSPG4P12, ENC1, ASAP2, TTYH3, DNAJC5, DTD1, DNAJB5, PRDM8, LMBR1,
HLTF, CELF2, EFR3B, GAB2, DCLK1, KALRN, SLC25A29, KCTD15, GINS2, NCKAP5L, TMEM178A, IPO5P1, ELAVL3, HNRNPUL2, FREM2, AREL1, PPP2R3B, DHCR24, NEUROD4, TRO, DPYSL5, FAM107B, IGSF3, PTPRN2, NTN4,
AFAP1, TBC1D5, EPM2AIP1, STK25, FHDC1, MTR, AP2A1, GALNT14, NFIX, EME2, TIAM1, CH507-9B2.3, ZNF646, ROR1, SMPD3, SPATA31H1, OSBPL5, LDB1, LANCL1, AMPD2, DGKB, RASSF4, FH, COXFA4L2, RPGRIP1,
CAMK4, GRAMD4, RAI14, KIAA1549L, PLBD2, ZKSCAN1, SACS, GOLM1, APC2, GFPT2, ZDHHC22, FBLN1, ZNF737, SBK1, CYP7B1, STMN1, TMTC4, RHBDL3, PRR12, ARK2C, MAP1B, GNB3, RTL8A, OBSL1, SLITRK1,
DPYSL4, CNTNAP2, MEST, TOP3B, ZNF84, PPM1L, ASIC1, ZNF780B, PAG1, NDRG2, ZNF25, TBC1D30, NEUROD1, NT5DC3, ZNF616, MGAT5, AFF1, PGAP4, PRRC2B, CCDC78, RP11-382A20.3, CEP128, MYO1B, FREM1, SYT6,
TMOD2, TSPAN9, LANCL2, CELF3, LRRN3, CRMP1, STARD9, NXN, ZEB2, PRR14L, TUBB3, SUGP2, DDIT4, MYT1L, UCP2, POLG, RTL6, EFS, MTAP, ARHGEF3, HEATR1, ARHGEF9, CRACD, TMEM132B, PCDH17

Set: Group Medulloblastoma Orthotopic Digoxin GSE115542 2
Study: GSE115542
